KANK3
Homo sapiens, Harmonizome dataset LINCS L1000 CMAP CRISPR Knockout Consensus Signatures

KN motif and ankyrin repeat domains 3.  (NCBI Entrez Gene Database, 256949)

Link: https://ncbi.nlm.nih.gov/gene/256949
Set type: gene perturbation
Association: gene-gene associations by differential expression of gene A following perturbation of gene B
Measurement: gene expression by L1000 assay

Increased expression (249):
SSBP2, ADIRF, BHLHE41, GNAS, PSCA, S100P, AMDHD2, FABP4, GREM1, TACSTD2, BLNK, CA2, CXCL12, ACKR3, H1-2, SOX9, MAGEA3, RRS1, POU2AF1, CHST15, CD40, PPP1R3C, FIS1, SGCE, MS4A4A,
CRISP3, GAB2, WIPI1, CLU, BEX4, CPE, ARNT2, TM4SF1, SPINK1, ASAP2, MUC16, COG7, PEG10, STC2, DCN, HLA-DQA1, DOK5, SERPINB5, CSRP2, SYNM, RASSF2, CYP4B1, TMPRSS4, GABRP, TPD52,
KRT19, PLBD1, COL14A1, MECOM, MFAP5, CP, ZC2HC1A, ANO1, PTK2, EEF1A2, SOX11, AKR1C2, MDK, MMP1, SLPI, H2AC6, ZNF395, GOLGA8A, PCOLCE2, C5AR1, TRIM29, ANXA3, IFRD2, ALOX5, LAMB3,
MGLL, LRRFIP1, PLAAT3, CDR2L, OPTN, TCL1A, MME, F3, AZGP1, RRAGD, DEFB1, PDXDC1, GPRC5B, SLC2A10, GUCY1A1, ADH1B, DEPP1, TNNT1, MAGEA12, SSPN, KRT7, ALDOB, SERPINA5, ECM2, IVNS1ABP,
KRT13, PFKFB3, CLIC5, NCOA3, ATP6V1C1, FAM107A, TRPS1, ASPN, HSPA1A, NT5C2, ABAT, EGFL6, FEZ1, RGCC, HSPA6, TBC1D8, KLF5, EMP1, TM4SF4, SPINT1, CFH, FGFR2, ALB, GNG11, MSR1,
UCP2, EIF1AY, MAGEA1, BIRC3, L1CAM, TPBG, CBS, AREG, WASHC4, JMJD6, WDR7, ANXA10, POLR3E, NEBL, PPP1R16B, OSBPL9, FN1, CDV3, LMCD1, C14orf132, IGF2BP3, F5, MGAT4B, HHEX, ZNF652,
AHR, SLC16A5, MYH10, TIMP3, LCP1, PLEKHA5, ITGB4, LAMA5, PPL, EPS8L1, ZNF91, MAP1LC3B, OSBPL2, CD52, GBA1LP, TSPAN8, CLTB, PAX5, HMGCS2, ANG, RPS4Y1, FHL1, ADH1C, CTSK, SYCP2,
DHRS2, ITM2C, SYNGR3, ITIH5, SERPINB8, ARFGEF1, ATF3, COL6A2, ATP1A2, KRT16, PLXNA1, NT5E, NARS1, PITX1, MT2A, ARPP19, PPFIBP2, PALMD, CHST11, LYPD1, PLCG2, RAP2A, TFF2, KRT18, PHLDA1,
NEAT1, PTGIS, TBC1D9, ATP6V1H, GPRC5A, NPR1, ZNF423, WDR19, CRP, FKBP11, ZNF706, ANK2, PAPSS2, S100A10, ZBTB10, CFB, NSFL1C, ARHGEF4, PODXL, CDK2AP1, PAGE1, OSBPL1A, UBR5, RAPGEF3, SAMSN1,
ATP9A, CAVIN3, SEMA3C, RRAD, TFRC, DPEP3, G0S2, ALDH5A1, SCGB2A1, RSL1D1, SMAD7, MUC5AC, SLC39A4, ERG, HMGA1, AKAP1, RHOD, SH3GLB2, KRT14, VPREB1, SERF2, CYB5R2, ROBO1, YTHDF1

Decreased expression (248):
CDCA4, IKBKE, NVL, VSNL1, NTS, SMC1A, HS2ST1, SPRED2, GLB1L2, SNAP25, CXCL1, CCL20, CD320, TIMM22, GAPDH, SFTPA2, TFF3, CITED2, CEBPA, RPS17, P3H2, SPTSSA, RNF167, DEGS1, CXCL3,
GPA33, KIF20A, CA12, SFTPB, LMNB2, NOX1, CEMIP, NAV3, HOPX, CDC42EP3, MAOA, IMPA2, ITGAE, CD1E, CHKB, CD3E, PCP4, PTGS2, SKIC8, CD1B, ALDH1A2, FBXO28, ATP6V1D, CD2, BMP4,
AMACR, RDH11, CLCA1, HAL, NPM3, RACGAP1, PARM1, TMX1, LRP4, PTN, RPL36, NPR3, OLFM1, HLA-F-AS1, CALCA, ZDHHC6, ECT2, ATP8A1, SLC17A7, DDAH1, TMEM158, ATP10B, SQOR, CDK8, NRN1,
TNC, SLC47A1, MEX3D, PSPH, PDE4D, ACOX2, CKAP2, CYP2B6, POMZP3, AKR1B1, CDKN3, BPIFA1, RAD23B, TMEM14B, AKAP7, CASP2, UBB, GALNT11, DLGAP5, CXCL8, LGALS3BP, PRPF4, CNN3, XIC, TPSAB1,
FERMT1, SCGB1A1, WIF1, CILP, TOP2A, FABP1, ACSL5, SELENOF, NEK2, PDP1, GNA14, PIGZ, KRTAP5-8, COMMD8, DEFA6, TXNDC9, TSPAN7, POLE2, ELOVL5, TARP, ZBTB18, ELANE, ITM2A, PCSK1, DKFZP586I1420,
CNOT4, PLAAT4, SUV39H1, CEP55, SV2B, PPA2, CD3D, NKX2-1, EZH2, ADGRE1, ALDH2, KCNJ15, KRT20, HMG20B, KRT2, LTF, MAD2L1, SELENOP, MICU2, CCL5, CDSN, ZBTB20, FBN2, PMM1, CDHR1,
CXCL5, NBL1, FRS2, RAPSN, BCL11B, IKZF1, NUSAP1, TMEM183A, CASP1, RERE, CALCB, MYCN, PLS3, CD6, AGK, NQO2, TXNIP, EFHD2, VEGFA, TIMM9, DMBT1, SFTPD, CMAHP, SPINK2, GIPC2,
CDX1, WT1, PTPRD, CNIH4, GLOD4, AP5M1, LSM4, CCND2, BSG, YEATS4, SLC3A1, SDHAF3, CNPY3, BIRC5, TG, NEFM, LARS1, SSBP3, ZNF124, ZNF443, PSMA4, PCCA, CD244, OVGP1, RGS17,
CD46, CCNB2, PRC1, PKP1, CTSG, BCL2L14, CLDN1, TMEM161A, PXMP4, MIPEP, CACNA2D2, SATB2, CTSW, MAP3K5, NFAT5, IRF2, SYN1, DEFA5, ANGEL2, SLC2A9, CNOT8, EIF1AX, HSD3B2, LOXL1, EMID1,
SLC30A3, DCXR, PGAM1, CERS6, LMNB1, RPS5, LST1, EIF4E, DNMT3B, ZDHHC4, TIPIN, PRIM1, TMEM38B, KCNN2, HMGB3, APMAP, VDAC3, CDH17, LGALS13, BCHE, STEAP1, KRR1, RIMS2
